Gene list: LJP007 PC3 24H-dasatinib-0.37
Species: Homo sapiens
Database: Enrichr library LINCS L1000 Chem Pert
Set type: genes differentially expressed after treatment with a drug or compound
Resource: https://clue.io/

Up-regulated or higher (44):
ACTA2 AGR2 AHCYL2 AKR1C2 AQP3 C5 CEACAM7 CHGB CHL1 COL3A1 COL4A5 CXADR DUSP6 DYNLT3 EDNRA EFNB2 ENPP4 EPN2 ETV1 FABP1 FCGBP FZD5 HNMT IRF6 KRT19
MAF NBPF10 PDE4D PERP PIP5K1B PLEKHB1 PRKACB SCP2 SELENOP SERPINI1 SIK1 SLC4A4 SMPDL3A TCIM TENT5A TFF1 TPBG TPD52 TXNIP

Down-regulated or lower (27):
- AMIGO2 (adhesion molecule with Ig like domain 2)
- AXL (AXL receptor tyrosine kinase)
- CD36 (CD36 molecule (CD36 blood group))
- CHST15 (carbohydrate sulfotransferase 15)
- DTX4 (deltex E3 ubiquitin ligase 4)
- EIF5A (eukaryotic translation initiation factor 5A)
- EMP3 (epithelial membrane protein 3 (MAM blood group))
- GDF15 (growth differentiation factor 15)
- GGH (gamma-glutamyl hydrolase)
- IFI16 (interferon gamma inducible protein 16)
- IFI6 (interferon alpha inducible protein 6)
- IGFBP3 (insulin like growth factor binding protein 3)
- IL1RN (interleukin 1 receptor antagonist)
- LST1 (leukocyte specific transcript 1)
- MAPKAPK3 (MAPK activated protein kinase 3)
- MMP7 (matrix metallopeptidase 7)
- PDGFC (platelet derived growth factor C)
- PPP1R1A (protein phosphatase 1 regulatory inhibitor subunit 1A)
- PTX3 (pentraxin 3)
- SHB (SH2 domain containing adaptor protein B)
- SLC16A3 (solute carrier family 16 member 3)
- SLC7A5 (solute carrier family 7 member 5)
- STMN1 (stathmin 1)
- TOP2A (DNA topoisomerase II alpha)
- TRIM2 (tripartite motif containing 2)
- TRIM22 (tripartite motif containing 22)
- ZDHHC6 (zDHHC palmitoyltransferase 6)
